Organism: Homo sapiens
Source: Harmonizome dataset Tahoe Therapeutics Tahoe 100M Perturbation Atlas
Set type: drug perturbation
Association: gene-drug perturbation associations by differential expression of gene following drug perturbation
Measurement: gene expression by RNA-seq

Increased expression (100):
- FN1 (fibronectin 1)
- CANX (calnexin)
- MCL1 (MCL1 apoptosis regulator, BCL2 family member)
- GBE1 (1,4-alpha-glucan branching enzyme 1)
- GDA (guanine deaminase)
- SLC2A3 (solute carrier family 2 member 3)
- NAMPT (nicotinamide phosphoribosyltransferase)
- CDH11 (cadherin 11)
- IGFBP3 (insulin like growth factor binding protein 3)
- ELL2 (elongation factor for RNA polymerase II 2)
- EPB41L3 (erythrocyte membrane protein band 4.1 like 3)
- TMX4 (thioredoxin related transmembrane protein 4)
- HERC4 (HECT and RLD domain containing E3 ubiquitin protein ligase 4)
- PYGL (glycogen phosphorylase L)
- RASSF8 (Ras association domain family member 8)
- HSP90AB1 (heat shock protein 90 alpha family class B member 1)
- PGK1 (phosphoglycerate kinase 1)
- SAMD4A (sterile alpha motif domain containing 4A)
- PTPN12 (protein tyrosine phosphatase non-receptor type 12)
- PCBP2 (poly(rC) binding protein 2)
- TM4SF1 (transmembrane 4 L six family member 1)
- NUCKS1 (nuclear casein kinase and cyclin dependent kinase substrate 1)
- VIM (vimentin)
- BASP1 (brain abundant membrane attached signal protein 1)
- OGA (O-GlcNAcase)
- TGFBR1 (transforming growth factor beta receptor 1)
- ABL2 (ABL proto-oncogene 2, non-receptor tyrosine kinase)
- CRIM1 (cysteine rich transmembrane BMP regulator 1)
- HSP90B1 (heat shock protein 90 beta family member 1)
- ADAMTS6 (ADAM metallopeptidase with thrombospondin type 1 motif 6)
- ITPRID2 (ITPR interacting domain containing 2)
- CTSL (cathepsin L)
- GAPDH (glyceraldehyde-3-phosphate dehydrogenase)
- ESYT2 (extended synaptotagmin 2)
- SPTBN1 (spectrin beta, non-erythrocytic 1)
- FLNB (filamin B)
- SRGAP1 (SLIT-ROBO Rho GTPase activating protein 1)
- PDGFA (platelet derived growth factor subunit A)
- P4HA1 (prolyl 4-hydroxylase subunit alpha 1)
- RTN4 (reticulon 4)
- TNFAIP3 (TNF alpha induced protein 3)
- TBC1D8 (TBC1 domain family member 8)
- EIF1 (eukaryotic translation initiation factor 1)
- LDHA (lactate dehydrogenase A)
- GPRC5A (G protein-coupled receptor class C group 5 member A)
- EZR (ezrin)
- STC1 (stanniocalcin 1)
- CD55 (CD55 molecule (Cromer blood group))
- CD109 (CD109 molecule)
- PABPC1 (poly(A) binding protein cytoplasmic 1)
- AVL9 (AVL9 cell migration associated)
- APLP2 (amyloid beta precursor like protein 2)
- ERO1A (endoplasmic reticulum oxidoreductase 1 alpha)
- LAMB1 (laminin subunit beta 1)
- TAF15 (TATA-box binding protein associated factor 15)
- NPAS2 (neuronal PAS domain protein 2)
- TGFBI (transforming growth factor beta induced)
- CNOT2 (CCR4-NOT transcription complex subunit 2)
- MSN (moesin)
- SFTPA2 (surfactant protein A2)
- COL5A2 (collagen type V alpha 2 chain)
- ITGB1 (integrin subunit beta 1)
- COPA (coat protein complex I subunit alpha)
- MFF (mitochondrial fission factor)
- HNRNPA2B1 (heterogeneous nuclear ribonucleoprotein A2/B1)
- FNDC3A (fibronectin type III domain containing 3A)
- KRT19 (keratin 19)
- LIMCH1 (LIM and calponin homology domains 1)
- PITPNC1 (phosphatidylinositol transfer protein cytoplasmic 1)
- BNIP3L (BCL2 interacting protein 3 like)
- ZEB2 (zinc finger E-box binding homeobox 2)
- CSNK1A1 (casein kinase 1 alpha 1)
- FNIP1 (folliculin interacting protein 1)
- MAP3K20 (mitogen-activated protein kinase kinase kinase 20)
- PPFIBP1 (PPFIB scaffold protein 1)
- MTR (5-methyltetrahydrofolate-homocysteine methyltransferase)
- BPTF (bromodomain PHD finger transcription factor)
- DGKD (diacylglycerol kinase delta)
- SLC38A2 (solute carrier family 38 member 2)
- TFPI2 (tissue factor pathway inhibitor 2)
- BZW1 (basic leucine zipper and W2 domains 1)
- EEF1A1 (eukaryotic translation elongation factor 1 alpha 1)
- TOP2A (DNA topoisomerase II alpha)
- KMT2E (lysine methyltransferase 2E (inactive))
- YBX3 (Y-box binding protein 3)
- USP34 (ubiquitin specific peptidase 34)
- AKAP13 (A-kinase anchoring protein 13)
- IQGAP1 (IQ motif containing GTPase activating protein 1)
- NPM1 (nucleophosmin 1)
- DOCK4 (dedicator of cytokinesis 4)
- PJA2 (praja ring finger ubiquitin ligase 2)
- EFNA5 (ephrin A5)
- SOD2 (superoxide dismutase 2)
- HDLBP (high density lipoprotein binding protein)
- CTSC (cathepsin C)
- SERPINE2 (serpin family E member 2)
- JMJD1C (jumonji domain containing 1C)
- SLC44A1 (solute carrier family 44 member 1)
- RAI1 (retinoic acid induced 1)
- CEP350 (centrosomal protein 350)

Decreased expression (100):
PDE4D NALF1 PSD3 PDE3A TRIO SPOCK1 TXNRD1 PTPRM DPP10 LSAMP PTMA PDE10A PLEKHA5 ATP1B3 P3H2 RPS21 RPL26 EIF5B ADARB2 RPLP1 RPL36 ATP5F1E RPS6 TMSB10 LMNA
AUTS2 SRGN RPL38 DST RPL35 HSPA5 HSP90AA1 COL8A1 RPL37A RPLP2 CADM2 ACTG1 PRDX1 RPL35A SEMA3A RPL34 PDE4B CACNA2D3 PM20D1 RPL9 NQO1 PRKN IGF1R PBX1 AKR1C1
RPS25 NCKAP5 RPS24 RPL12 RPL27 RPL17-C18orf32 RPS8 RPL18 RPS29 GREM2 CYP1B1 PA2G4 RBMS3 RPS3 LGALS3 GPHN CHSY3 EPHA5 RPL13A PALLD RPL32 MYL12B PLCB1 KMT2C RPL28
MT2A RPL37 AFG2A NCOA7 KIAA0825 RPS16 BZW2 S100A10 UBE2E2 ABCC2 DSTN NOP58 LUC7L3 RPS10 CHML RPS12 POMP GMDS TTC28 FTL COXFA4 TLE4 PCSK5 PPM1G TMEM178B

Gene list: Belinostat_NCI-H460
Belinostat perturbation in NCI-H460 cell line (Tahoe Therapeutics)
